Organism: Homo sapiens
Source: Harmonizome dataset LINCS L1000 CMAP Signatures of Differentially Expressed Genes for Small Molecules
Set type: small molecule perturbation
Association: gene-small molecule associations by differential expression of gene following small molecule perturbation
Measurement: gene expression by L1000 assay

Increased expression (43):
1060P11.3, ACACA, ACAT2, ACSL3, ALDH1A3, AMACR, ASCL1, CD99, CYP1B1, CYP51A1, DDIT4, DHCR7, DNAJC12, EAPP, EPCAM, ERG28, F3, FADS1, FDFT1, GPX3, HMGCR, HMGCS1, IDI1, IGFBP2, IRS2,
KDM5D, LDLR, LMO4, LSS, MAFB, MAGEA3, MSMO1, MYO10, NIPBL, PCSK1, PRKACB, PSPH, RGS2, SC5D, SCD, SORD, SQLE, TKT

Decreased expression (37):
MTERF3, IER3, EIF5A, KRT5, GZMB, LXN, CD200, TPST2, CYP4B1, HLA-DPA1, MICAL2, REEP5, ISOC1, HBB, RGS4, TFPI2, CD9, RND3, HPGD, CELF2, S100A8, KRT8, CA2, ADGRG6, CD24,
F2RL1, MX1, TMEM158, HSD17B2, TEX10, IFIT1, GREM1, IFI6, GJA1, IGFBP7, ENC1, EGFL6

Gene list: BRD-K45399554_CAM-9-027 BRD-K45399554_HEPG2_6.0_h_10.0_um
